Organism: Homo sapiens
Source: Harmonizome dataset LINCS L1000 CMAP Signatures of Differentially Expressed Genes for Small Molecules
Set type: small molecule perturbation
Association: gene-small molecule associations by differential expression of gene following small molecule perturbation
Measurement: gene expression by L1000 assay

Increased expression (67):
- 1060P11.3
- ACSL3 (acyl-CoA synthetase long chain family member 3)
- ARHGEF12 (Rho guanine nucleotide exchange factor 12)
- ASNS (asparagine synthetase (glutamine-hydrolyzing))
- CCNG2 (cyclin G2)
- CD24 (CD24 molecule)
- CDKN1A (cyclin dependent kinase inhibitor 1A)
- CDKN1B (cyclin dependent kinase inhibitor 1B)
- CLEC11A (C-type lectin domain containing 11A)
- CLGN (calmegin)
- CPE (carboxypeptidase E)
- CYP51A1 (cytochrome P450 family 51 subfamily A member 1)
- DDIT3 (DNA damage inducible transcript 3)
- DDIT4 (DNA damage inducible transcript 4)
- DEPTOR (DEP domain containing MTOR interacting protein)
- DHCR7 (7-dehydrocholesterol reductase)
- DUSP4 (dual specificity phosphatase 4)
- ELANE (elastase, neutrophil expressed)
- EMP3 (epithelial membrane protein 3 (MAM blood group))
- FADS1 (fatty acid desaturase 1)
- FADS2 (fatty acid desaturase 2)
- FDFT1 (farnesyl-diphosphate farnesyltransferase 1)
- FDPS (farnesyl diphosphate synthase)
- FKBP14 (FKBP prolyl isomerase 14)
- FOS (Fos proto-oncogene, AP-1 transcription factor subunit)
- GDF15 (growth differentiation factor 15)
- H2BC8 (H2B clustered histone 8)
- HERPUD1 (homocysteine inducible ER protein with ubiquitin like domain 1)
- HMGCR (3-hydroxy-3-methylglutaryl-CoA reductase)
- HMGCS1 (3-hydroxy-3-methylglutaryl-CoA synthase 1)
- HSD17B7 (hydroxysteroid 17-beta dehydrogenase 7)
- HSPA2 (heat shock protein family A (Hsp70) member 2)
- IDI1 (isopentenyl-diphosphate delta isomerase 1)
- INSIG1 (insulin induced gene 1)
- IPO13 (importin 13)
- KCNMA1 (potassium calcium-activated channel subfamily M alpha 1)
- LDLR (low density lipoprotein receptor)
- LSS (lanosterol synthase)
- MAGEA3 (MAGE family member A3)
- MAOA (monoamine oxidase A)
- MKNK2 (MAPK interacting serine/threonine kinase 2)
- MSMO1 (methylsterol monooxygenase 1)
- MT1F (metallothionein 1F)
- MT1G (metallothionein 1G)
- MT1HL1 (metallothionein 1H like 1)
- MT1X (metallothionein 1X)
- MT2A (metallothionein 2A)
- NIBAN1 (niban apoptosis regulator 1)
- NSDHL (NAD(P) dependent 3-beta-hydroxysteroid dehydrogenase NSDHL)
- PIR (pirin)
- PPIC (peptidylprolyl isomerase C)
- PSPH (phosphoserine phosphatase)
- RAB29 (RAB29, member RAS oncogene family)
- RBKS (ribokinase)
- REEP1 (receptor accessory protein 1)
- SCD (stearoyl-CoA desaturase)
- SLC2A6 (solute carrier family 2 member 6)
- SQLE (squalene epoxidase)
- SYNE2 (spectrin repeat containing nuclear envelope protein 2)
- TECR (trans-2,3-enoyl-CoA reductase)
- TFPI (tissue factor pathway inhibitor)
- TMT1A (thiol methyltransferase 1A)
- TPSAB1 (tryptase alpha/beta 1)
- TPSB2 (tryptase beta 2)
- TSC22D3 (TSC22 domain family member 3)
- ZNF430 (zinc finger protein 430)
- ZNF91 (zinc finger protein 91)

Decreased expression (24):
ABCA1, AUTS2, BTBD3, CA2, CELF2, DCTD, DSP, GREB1, GRWD1, IFI44L, KCTD5, LPL, MRPS2, NOP16, PMM2, RRS1, SDC2, SHB, SNX7, TENT4A, TFPI2, TPD52L1, TSPAN13, TUSC3

Set: BRD-K01292756_-666_MCF7_6.0_h_10.0_um
